# Betamethasone-79 mg/kg in Corn Oil-Rat-Bone marrow-1d

Organism: Rattus norvegicus
Source: Enrichr library DrugMatrix
Set type: genes differentially expressed in rat or human cells and tissues after a compound
Resource: https://ntp.niehs.nih.gov/drugmatrix/

Up-regulated or higher (311):
Abtb1, Adar, Alad, Alas2, Alox15, Alox5ap, Als2cl, Amfr, Ankrd13c, Anp32e, Ap2m1, Ascc3, Asns, Atp13a1, Atp5mc1, Atp5mf, Atp5po, Baat, Bag1, Banf1, Bcas2, Bcl2l13, Bex3, Bola3, Bpgm,
Bri3, Bzw2, C1h19orf12, C1qa, C1qb, C1qbp, C1qc, C2, Ca2, Canx, Cars1, Ccnd2, Cdc25b, Cdh1, Cdkn2c, Chac1, Chchd3, Chmp5, Cirsr, Cited4, Cks2, Cltc, Cmpk2, Cmtr1, Col4a1,
Cops6, Coq3, Cox18, Cox5a, Ctbp1, Ctnnbl1, Ctse, Ctss, Cxcl10, Cxcl12, Dapk1, Derl1, Dhrs1, Dhrs11, Dlgap5, Dscc1, Dstn, Eef1g, Ehd1, Eif2ak1, Eif2s2, Eif4ebp1, Emb, Etnk1, Ewsr1,
Exosc4, Fabp4, Fam117a, Fam120a, Fam89b, Fcgr1a, Fcgr3a, Fcgrt, Fcna, Fech, Fen1, G3bp2, Gar1, Gars1, Gata1, Gch1, Gclm, Ghdc, Glod5, Glul, Glyr1, Gpnmb, Gpx3, Grn, Guk1,
H1f0, Hebp1, Helz2, Hemgn, Hk1, Hmbs, Hp, Hrg, Hspe1, Hypk, Ifi35, Ifit1, Ifit2, Ifit3, Igfbp5, Ikzf5, Il18, Inhbe, Irak1, Irf1, Irf7, Irf9, Irgm, Isca1, Itgb1,
Jade1, Kars1, Kdelr2, Pnp, Lars1, Ldha, Lgals3bp, LOC100910973, LOC120101643, LOC120102456, Lyve1, Mcm5, Mdh2, Memo1, Mgp, Mgst1, Minpp1, Mki67, Mkrn1, Mmp14, Mpp1, Mpst, Mrfap1, Mrpl17, Mrpl18,
Mrpl27, Mrpl30, Mthfd2, Myh9, Ndufb7, Ndufs6, Nedd4, Nfe2, Nherf1, Nipsnap3a, Nlgn2, Notch2, Npy, Nxt1, Oas1b, Oas1k, Oasl, Ola1, Orm1, Os9, Paics, Parp14, Parp2, Parp9, Pck2,
Pcna, Pcolce, Pdcd6ip, Pglyrp1, Phb2, Pip4k2a, Plcl2, Plk1, Pnpt1, Polr2f, Pon2, Popdc2, Prdx2, Prelid1, Prkar2a, Prph, Prps1, Psma2, Psma5, Psmb10, Psmb7, Psmb9, Psmc1, Psmc2, Psmd2,
Psmd9, Psme1, Psme2, Psmg1, Ptpa, Pycr2, Rab8b, Rack1, Ran, Rbbp7, Rbm8a, Rexo2, RGD1309362, RGD1561181, RGD1564906, Rheb, Rnf114, Rnf139, Rnf187, Rnpep, Rpia, Rpl13a, Rpl23, Rpl29, Rpl32,
Rpl35a, Rpl6, Rps10, Rps15, Rps17, Rps19, Rps3a, Rps5, Rps6, Rps7-ps20, Rps8, Rrp1, Rsad2, Rsl1d1, RT1-DMb, S100a9, Samd9, Sars1, Sdcbp, Selenop, Septin5, Serpini2, Sh3bgrl3, Shisa5, Shmt2,
Slc25a3, Slc25a52, Slc39a8, Slc3a2, Slc7a1, Slc7a5, Slpi, Smc3, Smco4, Smox, Smpd1, Snrnp200, Snrpa, Snrpel1, Snx3, Sod1, Sp110, Sp140, Sparcl1, Spats2l, Spp1, Srgn, Stat1, Stat2, Stmp1,
Svip, Tacr1, Tap1, Tceal8, Tcp1, Tdrd7, Tfrc, Tgm2, Tgoln2, Tk1, Tln1, Tmed10, Tmed2, Tmem14c, Tmem50a, Tor3a, Trak2, Trim5, Triobp, Tuba1b, Tubb4b, Txn1, Ube2l6, Ubr4, Ucp2,
Uqcrh, Urah, Urod, Usp18, Vcam1, Xpo7, Yars1, Ybx1, Yme1l1, Zc3h15-ps3, Zfx

Down-regulated or lower (289):
Cxxc5 Cops9 Hnrnpu Selenow Gdi2 Ebf1 Ddx39a Dennd4b Tprg1l Erp29 Gabpb1 Tmem131l Gda LOC685548 Macroh2a1 Prpsap2 Prg2 Arhgef18 Ogt Ldhal1 Glcci1 Puf60 Ing4 Tpm4 Lig1
Chd3 Dalrd3 Hbs1l Adgre5 Sf3b2 Nop53 Adprs Tpcn1 Gle1 Pkib Dpp4 Zfp36l1 Rassf5 Hspa8 Ddx27 Gnb1 Gstp1 Polr2g Snw1 Rfx7 Mrps23 Ppp2ca Jchain Cert1 Lyl1
Ddx54 Cdv3l1 Eif4g2 Nudt21 Lyz2 Serbp1 Usp3 Top1 Bnip3l Btg2 Cstb Hspa5 Cnot8 Rac1 Smad5 Cyb5a Mxd4 Spc24 Wtap Kmt5c Lig4 Rnaset2 Gmfg Fth1 Cmtm7
Atp1b3 Rab24 Lsm14a Arhgap45 Zfc3h1 Nnt Stk10 Arhgap11a Ptpn6 Atp2b1 Tspan3 Cdk1 Cdc50a Arrb2 Msl1 Fbh1 Calm3 Cd74 Mgat1 Pecr Prkd2 Syvn1 Fgl2 Trir Ccnt2
Fem1b Fmnl1 Cd53 Rpl12 Osbpl9 Il2rg Trim28 Tbce Ap1s2 Kansl2 Cops4 Tardbp Ostf1 Hmgn1 Psma4 Cpeb4 Chtopl1 Clk4 Skap2 Ptpn18 Eps8 Grk2 Pnrc1 Ubl4a Marchf6
Sit1 Kmt2b Pnrc2 Stk38 Srsf5 Racgap1 Diaph1 Myadm Pkn1 Hipk1 Rbm39 S100a4 Wipf1 Nid2 Msrb1 Vim Lcp1 Limd2 Nkg7 Cnn2 Eif5 Cib1 Sft2d1 Sec11a Phf2
Psma1 Anxa1 Fmnl3 Npc2 Hprt1 Ccdc47 Wdr1 Ccni Gng2 Zfand6 Baz1b Rhog Syk Smim14 Bst1 Atp6v0b Tes Pan3 Msl2 Akr1a1 Gga3 Tpt1 Tbca Dennd5a Ccl6
Rpl39 RGD1563521 Prpf39 Arhgdib Ube2b Ube2g2 Swi5 Wbp2 Cggbp1 Nudt16l1 Arl5c Fbxo9 Serf2 Hmces Spcs3 Mpnd Atp5mc2 Cox7a2l Ankrd10 Hopx Hmga2 Hectd1 Mta2 Blk Nme1
Prpf38b Lamp1 Kifc1 Fbxl5 St3gal6 Snrpb Sirt7 Cndp1 Vsir Rab4b Hck Pum2 Dusp7 Uba2 Ralgps2 Rere Txnip Cdip1 Cul3 Fam111a Thap3 Nap1l4 Hmgn3 Lsp1 Sub1
Cenpt Prkd3 Zfp36l2 Gadd45a Acyp1 Tagln2 Usp32 Ptp4a3 Pabir1 Calm2 Rasa3 Dusp2 Btf3 Pik3cd Srrm2 LOC366772 Tmem263 Pts Selenoh Fcnb Stmn1 Hmgb2 Ubl3 Hip1r Hnrnpm
Tsc22d4 Akap8l Clk3 Tlnrd1 B3GNT1 Plac8 Son Rbm3 Git2 Tmpo Cotl1 Ints13 Il16 Uhrf2 Sptbn1 Myo9b Laptm4b Dnajc9 Rps11 Bloc1s2 Slc16a1 Sox4 Sert1 Taf4 Cbfb
Rps20 Eif2s3 Serp1 Tmcc2 Fbxo11 Flna Akap12 Lmo4 Cd37 Trappc13 Ypel3 Col1a1 Maf1 Bcar3
